# MAP3K1 KO MOUSE GSE39240 SAMPLE 2402

Organism: Mus musculus
Source: KEA3, kinase perturbations GEO library
Content: genes that change after a single kinase is perturbed (GEO study)

Genes (194):
Capg, Cxcl14, Or52d1, Krt19, C2ORF70, Lyrm7, Vpreb1a, Cd300ld, Ndufs3, C5ORF34, Or10ad1, Dynlrb2, Lhx9, UGT1A3, Pgam1, Pax6, Aldh1a1, Cyyr1, Krt71, Osr2, Tnni3, Irf9, TAS2R7, Ifit3, Ca10,
Tfap2b, Tafa1, Rpsa, Alkbh4, Sat1, C9ORF40, Gsta3, Kcnj14, UGT1A4, Slitrk6, Or10a2, Kera, Dsp, Slc18a3, Suclg2, Polr2k, Samd5, Ddx3y, Tmem132c, Krt17, En2, Crygb, Nono, Nr2f1, OR11L1,
TAS2R14, Ppp1r36, Rab20, Pole4, Snai2, H3c6, Or10v1, Gabrb1, Rnase13, Htr1b, Cpxm2, Krt12, Cisd3, C1qtnf7, Hyal3, Mplkip, Col14a1, Tfap2a, Tmprss11f, Gabrp, Dpep1, CYP2F1, Krtap9-1, H3f3c, Fuom,
Pdgfc, Gdpgp1, C1ORF233, Olig3, Cd79b, Deup1, C11ORF65, Hyal1, Rpl27, Reg3g, Lrrc23, Unc93a, Flrt3, Dusp29, Ttr, Tcf7l2, Nanos2, Slc10a4, Podn, Nrsn2, Pop7, Pax3, Clpsl2, Tgif2, S100a3,
Erg, Capsl, Cdc42ep5, Piezo2, Alx1, Tbc1d25, C21ORF62, A2m, Serpinb11, Dkk2, Gabra2, Or8j3, HBG2, Ccdc146, Efemp1, Ass1, Uck1, Fdxacb1, Gdpd2, Nova1, Or4k1, Uevld, Cfap45, Pnoc, Peds1,
Crnn, Dcdc5, C15ORF26, Trps1, Mrps12, Fam161a, Stx19, Krt27, Klk13, Naif1, Lrp1b, Fgf11, TAS2R1, Apoa5, Abt1, Airim, TAS2R3, HLA-DMB, Ahcy, Uxt, Ucn2, Or6b1, OR2G6, Pcdhgb5, Sostdc1,
Krt8, Penk, Macc1, Psors1c2, Hmcn1, Or5c1, Cep19, Cped1, Gjb3, Ccdc182, Drc3, Krt14, Hba-x, Fermt1, Or2at4, Krt73, Rnase11, Ikzf2, Krtap7-1, Teddm1a, Nudt15, Sytl3, Or6x1, Prlh, Cxcr3,
Krtap27-1, Or1j1, Or2h2, Morn3, Mab21l2, Hpgds, Htr6, Atp5mc1, Eif4a1, Mfsd6l, Kdm5d, Fxyd3, TAS2R10, Il11ra1, Immp1l, C11ORF88, Eid3, Krt25, Prss23
